Mechanics Multilayer Instruct Architecture GSE152487 1
Mus musculus, Enrichr library RNAseq Automatic GEO Signatures Mouse

Study: GSE152487
Set type: genes differentially expressed between conditions of a GEO RNA-seq study

Up-regulated or higher (250):
Tslp Stab1 Jup Phldb2 Cpped1 Fam25a Ppl Tent5b Rasgrp1 Pmaip1 Pak6 Gltp Pnpla3 Anxa8 Wnt10a Mall Aqp3 Pla2g2f Ssx2ip Prelid2 Uox Ehf Bcl2l15 Chi3l1 Lgi3
Epha2 Cfap69 Homer2 Ywhaq-ps1 Grhl3 Bnip3 Ccl7 Sh3bgrl3 S100a9 Ociad2 Aadacl2 Map3k6 Adarb1 Epgn Carhsp1 Trim16 Cysrt1 Ahr Asprv1 Ccl2 Dpp4 Pou3f1 Gm7993 H60c Serpinb1a
Elmod1 Lrrc32 Ly6a Krt5 Tmem54 Nipal2 Coxfa4l2 Rsph1 Alox5ap Sprr2a1 Cdkn1a Fbp2 S100a10 Fxyd5 Higd1a Foxn1 Sh3kbp1 Prr9 Glrp1 Ptcd2 Tlcd3a Krtdap Col8a1 Rab25 Sprr2a3
Mpzl3 Anxa1 Ccl8 Fam89a Il2rg Clic1 Ckmt1 Arhgap27 Klrg2 Mapkapk3 Pou2f3 Cdc42ep1 Tppp3 Fam81a Ace2 Hmgn3 Defb1 Klk11 Trim47 Mab21l4 Nfkbia Tspan9 Bdkrb2 Ttc39a Gjb5
Sp6 Egln1 Sox15 S100a8 Mst1r Prn Mboat1 Chst3 Nod2 Ocln Lgals7 Mbp Pla2g4f Trbc2 Gpx1 Plk2 Serpinb10 Gm14176 IL1F9 Hpgd Dedd2 Trbc1 Tagln2 Tmprss4 Chit1
Ces1g Teddm3 Adamts5 Gpx2-ps1 Tuba4a Glo1 Ammecr1 Spink2 Arhgef10l Lrrc1 Kif26b Nat8l Ralb Wnk2 Mgst3 Ndrg1 Artn Ptges S100a11 Casp14 Tmem43 Ceacam19 Mcub 1700020L24Rik Lad1
Ttc9 Cpne2 Stfa3 Kctd1 Tdh Galnt7 Slc16a3 U90926 Diaph1 Krt10 Pkn3 Serpinb5 Avpi1 Serpinb2 Arln Tgfa Tacstd2 Mmp28 AI661453 Ggct Gm94 Il18 Odc1 Ano1 Krt1
Sprr5 Capsl BC117090 Gpr15lg 2200002D01Rik Rnf19b Nipal1 Krt24 Sprr2d Chst15 Sult2b1 Cyp3a13 Ces1h Tnc Dusp7 Slco2a1 Mapre2 Adam8 Ehd1 Lipm Robo1 Dhx32 Abcg2 Gm8080 Serpinb3b
Stk39 Wsb2 Procr E2f2 Abca12 Htra1 Sfn Ovol1 Urah Sat1 Klf3 Hbegf 4930438A08Rik Rbp1 Myof Ccl27b Met Sox21 Cnn2 Calm4 Slc25a48 Stac2 Sec14l2 Ces2g Tnfaip8l1
Fam162a Nbeal2 Dmkn Rnasel Il1rn Rbp2 Tnfsf10 Lypd3 Mt4 Anxa2 Ano7 Tmsb4x Zfp750 Cxcl16 Tmem45a Serpinb3a Sprr2a2 Card10 Gldc Ly6c1 Dsc1 Mycl BC100530 6430548M08Rik Gadd45b

Down-regulated or lower (250):
1600014C10Rik, 5730409E04Rik, Abca1, Acaa1b, Ace, Acot5, Acsf2, Acss1, Acss2, Adamts10, Adamts19, Adamtsl1, Adck5, Adtrp, Agap2, Agtrap, AI464131, Akap19, Aldh6a1, Ankrd31, Arhgef25, Armcx1, Aspn, Atp4a, Atp8a2,
Avpr1a, Awat2, Bace1, Bche, Bhlhb9, Bid, Bkgd, Bnc2, Cables1, Catsperz, Ccdc8, Cd200, Cdh11, Cela1, Cers4, Cidea, Cipc, Clec11a, Clmp, Clstn3, Cmya5, Cnnm2, Col5a2, Col6a2, Col8a2,
Coq8a, Cpne7, Csad, Ctnnd2, Ctsz, Cxcl12, Cyp27b1, Cyp2d22, Cyp2s1, Dapk1, Dbt, Dclk3, Decr1, Dhrs3, Dkk3, Dmd, Dnm1, Dpysl4, Dusp4, Echdc2, Edar, Edn2, Elmo1, Elovl5, Emb,
Entpd6, Ephb1, Eps8, Ermp1, Etv3, Etv5, Eva1b, Exoc3l2, Fads1, Fam13a, Fbln2, Fbln7, Fgfbp3, Fgfrl1, Flot2, Foxo6, Fras1, Fstl1, Fyb2, Fzd2, Fzd7, Galm, Galnt14, Gcnt1, Ghr,
Glb1l2, Gm11627, Gm14542, Gm16527, GM20425, Gm20458, Gm973, Gpam, Gpr156, Grem1, Gsta3, Heg1, Hhip, Hlcs, Hmcn1, Hoxd4, Hoxd8, Igdcc4, Igfbp2, Il31ra, Irf2bpl, Irs1, Itih6, Jade2, Jph4,
Kcnip2, Kctd14, Khdrbs3, Klf15, Klhl23, Klhl29, Krt28, Krt71, Lamb1, Lcn2, Lmo4, Lmx1b, Lpin1, Lpl, Lpp, Ltbp3, Ly6h, Mageh1, Mc5r, Mccc1, Mfap2, Mgp, Mmp15, Mospd1, Mro,
Mtcl1, Mup19, Myef2, Naaladl2, Nfib, Npnt, Nr3c1, Nrp2, Nrtn, Mia, Oxtr, P2rx7, Pappa, Paqr7, Pcdha3, Pcsk5, Pcx, Pdzd2, Pik3r1, Pkp2, Pla2g12a, Plin2, Plpp3, Plscr4, Pnpla7,
Pparg, Pramel13, Prelp, Prlr, Prss35, Ptprk, Ptpru, Rasl12, Rassf9, Reep6, Rflna, Rhbdl1, Rhoc, Rnf144a, Rnf26rt, Rtn4rl1, S100a1, Sall2, Sardh, Cd36, Scarf2, Sccpdh, Scd1, Scrg1, Sdk2,
Sdr16c6, Secisbp2l, Sema3e, Sema6d, Sfrp1, Sgpp2, Shisa2, Slc1a3, Slc23a2, Slc2a4, Slc35f3, Slc35g1, Slc38a4, Slc49a3, Slc6a15, Slc7a2, Slc9a8, Sntb1, Soat1, Sox13, Sparc, Spry2, Spry4, Steap4, Syde1,
Syt7, Tbc1d4, Tekt2, Tgfb3, Tlcd2, Tlcd3b, Tll1, Tmc8, Tmem121, Tmt1b, Tril, Triqk, Tspan18, Ttyh2, Ugt1a1, Ugt1a6b, Unc119, Vill, Vwa8, Wscd2, Zfp316, Zfp516, Zfp783, Zfyve21, Zkscan8
